# Levobupivacaine (hydrochloride)_H4

Organism: Homo sapiens
Source: Harmonizome dataset Tahoe Therapeutics Tahoe 100M Perturbation Atlas
Set type: drug perturbation
Association: gene-drug perturbation associations by differential expression of gene following drug perturbation
Measurement: gene expression by RNA-seq

Levobupivacaine (hydrochloride) perturbation in H4 cell line (Tahoe Therapeutics)

Increased expression (100):
CXCL8, HSPA5, NDRG1, HSP90AB1, STC1, PABPC1, NAMPT, AKAP12, SMAD3, MAP4K4, CANX, YBX1, ATP13A3, FNDC3B, RACK1, EEF2, MYH9, HSPA8, RFX8, TNNC1, TAF1D, KLF7, ANTXR2, MDM2, HUWE1,
NPM1, GOLGA4, GAPDH, INHBA, LMAN1, MAP1B, ANKRD11, ELL2, TPM3, ETS1, EEF1A1, DGKD, OSMR, IGF2BP3, ITGA2, HSPD1, TNIP1, ANO6, GOLGB1, CEMIP, HJURP, TTC3, LRRC49, MICAL2, SBF2,
MSN, SHB, MORF4L2, PRRC2C, ERRFI1, MKI67, GLIS3, YWHAE, RASA2, NF1, AHNAK, ANXA5, CALM1, NFE2L1, TAX1BP1, CALR, TXNRD1, SF3B1, FAM13A, MAP3K2, CD59, HOOK2, HDLBP, TRIP12, MBD5,
AVL9, FOXJ3, SPRED2, AP3B1, RERE, EIF1, SEPTIN10, ZNF841, TM4SF1, ZFAND3, TM9SF3, LOC112694756, HNRNPA2B1, HNRNPA1, DOCK5, YME1L1, RAB8B, TFPI, DDIT4, GOLGA2, CALU, HSP90AA1, WDR26, P4HA1, RLF

Decreased expression (100):
- ZC3HAV1 (zinc finger CCCH-type containing, antiviral 1)
- MT2A (metallothionein 2A)
- TMSB10 (thymosin beta 10)
- GRB10 (growth factor receptor bound protein 10)
- IGFBP3 (insulin like growth factor binding protein 3)
- NLGN1 (neuroligin 1)
- NALF1 (NALCN channel auxiliary factor 1)
- IGFBP5 (insulin like growth factor binding protein 5)
- FN1 (fibronectin 1)
- FTL (ferritin light chain)
- IFIT2 (interferon induced protein with tetratricopeptide repeats 2)
- NAV1 (neuron navigator 1)
- HLA-B (major histocompatibility complex, class I, B)
- KCNQ5 (potassium voltage-gated channel subfamily Q member 5)
- ENO2 (enolase 2)
- AUTS2 (activator of transcription and developmental regulator AUTS2)
- TAS2R14 (taste 2 receptor member 14)
- VCL (vinculin)
- HLA-A (major histocompatibility complex, class I, A)
- B2M (beta-2-microglobulin)
- ROBO2 (roundabout guidance receptor 2)
- PDE4D (phosphodiesterase 4D)
- IGF2 (insulin like growth factor 2)
- TIMP3 (TIMP metallopeptidase inhibitor 3)
- HIP1 (huntingtin interacting protein 1)
- DHRSX (dehydrogenase/reductase X-linked)
- MT1X (metallothionein 1X)
- AGAP1 (ArfGAP with GTPase domain, ankyrin repeat and PH domain 1)
- CD55 (CD55 molecule (Cromer blood group))
- TRIO (trio Rho guanine nucleotide exchange factor)
- AHR (aryl hydrocarbon receptor)
- RPL35A (ribosomal protein L35a)
- ZSWIM6 (zinc finger SWIM-type containing 6)
- GLCCI1 (glucocorticoid induced 1)
- EGR1 (early growth response 1)
- CDH12 (cadherin 12)
- OXR1 (oxidation resistance 1)
- HS6ST3 (heparan sulfate 6-O-sulfotransferase 3)
- COL5A1 (collagen type V alpha 1 chain)
- POTEF (POTE ankyrin domain family member F)
- PTCHD4 (patched domain containing 4)
- SEMA5A (semaphorin 5A)
- RIGI (RNA sensor RIG-I)
- NAALADL2 (N-acetylated alpha-linked acidic dipeptidase like 2)
- MEIS2 (Meis homeobox 2)
- IFIH1 (interferon induced with helicase C domain 1)
- ZCCHC7 (zinc finger CCHC-type containing 7)
- WSB1 (WD repeat and SOCS box containing 1)
- PTK2 (protein tyrosine kinase 2)
- XYLT1 (xylosyltransferase 1)
- SYT1 (synaptotagmin 1)
- FNIP1 (folliculin interacting protein 1)
- RABGAP1L (RAB GTPase activating protein 1 like)
- RUNX1 (RUNX family transcription factor 1)
- SQSTM1 (sequestosome 1)
- NRXN3 (neurexin 3)
- UBE2E2 (ubiquitin conjugating enzyme E2 E2)
- SOX5 (SRY-box transcription factor 5)
- IMMP2L (inner mitochondrial membrane peptidase subunit 2)
- PTPRD (protein tyrosine phosphatase receptor type D)
- SMC4 (structural maintenance of chromosomes 4)
- IFIT3 (interferon induced protein with tetratricopeptide repeats 3)
- LYPD6B (LY6/PLAUR domain containing 6B)
- FBXL7 (F-box and leucine rich repeat protein 7)
- SEMA3D (semaphorin 3D)
- PTPRG (protein tyrosine phosphatase receptor type G)
- USP34 (ubiquitin specific peptidase 34)
- RPS6 (ribosomal protein S6)
- PRKCA (protein kinase C alpha)
- TCF12 (transcription factor 12)
- PLCB1 (phospholipase C beta 1)
- FGF13 (fibroblast growth factor 13)
- ASNS (asparagine synthetase (glutamine-hydrolyzing))
- ZNF804A (zinc finger protein 804A)
- IFI44 (interferon induced protein 44)
- DTNA (dystrobrevin alpha)
- SAMD9 (sterile alpha motif domain containing 9)
- CEP128 (centrosomal protein 128)
- KCTD16 (potassium channel tetramerization domain containing 16)
- GBE1 (1,4-alpha-glucan branching enzyme 1)
- PRSS23 (serine protease 23)
- PIAS2 (protein inhibitor of activated STAT 2)
- MRC2 (mannose receptor C-type 2)
- LRBA (LPS responsive beige-like anchor protein)
- MRPS6 (mitochondrial ribosomal protein S6)
- CUX1 (cut like homeobox 1)
- TIMP1 (TIMP metallopeptidase inhibitor 1)
- TENM3 (teneurin transmembrane protein 3)
- OGDH (oxoglutarate dehydrogenase)
- PRELID2 (PRELI domain containing 2)
- SPARC (secreted protein acidic and cysteine rich)
- PFN1 (profilin 1)
- FAM219A (family with sequence similarity 219 member A)
- PALLD (palladin, cytoskeletal associated protein)
- RPS19 (ribosomal protein S19)
- TANC2 (tetratricopeptide repeat, ankyrin repeat and coiled-coil containing 2)
- SCMH1 (Scm polycomb group protein homolog 1)
- PCYT1A (phosphate cytidylyltransferase 1A, choline)
- SERPINE2 (serpin family E member 2)
- RPL37A (ribosomal protein L37a)
